Set: Rig-I Minimal Potent Ligand GSE106229 4
Species: Mus musculus
Database: Enrichr library RNAseq Automatic GEO Signatures Mouse
Study: GSE106229
Set type: genes differentially expressed between conditions of a GEO RNA-seq study

Up-regulated or higher (250):
1600014C10Rik, Abtb2, Adamts4, Adar, Aen, Aida, Arf4, Arid5a, Armcx6, Asb13, Ascc3, Atf3, Batf2, BC023105, Bst2, Ca13, Calhm6, Casp4, Ccdc6, Ccl12, Ccl2, Ccl4, Ccl5, Ccrl2, Cd274,
Cd40, Cd69, Cdkn1a, Cgas, Chmp4b, Cish, Cited2, Clic4, Cmpk2, Cmtr1, Crem, Csrnp1, Cxcl10, Cxcl9, Daxx, Ddx60, Dhx58, Dnaja2, Dtx3l, Duoxa2, Eif2ak2, Etnk1, Fap, Fgf23, Gadd45g,
Gbp10, Gbp11, Gbp2, Gbp3, Gbp4, Gbp5, Gbp6, Gbp7, Gbp9, Rgs16, Gem, Gm12185, Gm12250, Gm3752, Gm43302, Gm43802, Gm5113, Gm5796, Gm6548, Gzmb, H2-T23, Has2, Hdc, Helz2, Herc6,
Hilpda, Hsh2d, Ifi204, Ifi205, Ifi206, Ifi208, Ifi211, Ifi213, Ifi35, Ifi44, Ifi47, Ifih1, Ifit1, Ifit1bl1, Ifit1bl2, Ifit2, Ifit3, Ifit3b, Ifna15, Ifna6, Ifnl2, Igtp, Iigp1, Il12rb1, Il15ra,
Il27, Irf1, Irf7, Irgm1, Irgm2, Isg15, Isg20, Isoc1, Jaml, Jun, Katna1, Kpna3, Lcn2, Lgals3bp, Lgals9, Macir, Mafk, Map2k1, Marchf5, Marcksl1, Max, Mitd1, Mlkl, Mmp13, Mob3c,
Mov10, Ms4a4c, Mt1, Mt2, Mx1, Mx2, Mxd1, Nmi, N4bp1, Nampt, Ncoa7, Nlrc5, Noc4l, Myc, Nr4a3, Nsd3, Nt5c3, Oas1a, Oas1b, Oas1g, Oas2, Oas3, Oasl1, Oasl2, Ogfrl1,
Or2v1, Or2y7, Osm, Parp10, Parp11, Parp12, Parp14, Parp9, Pcgf5, Peli1, Phf11a, Phf11b, Phf11c, Phf11d, Pi4k2a, Pkib, Pla1a, Plagl1, Plscr1, Pml, Pnpla2, Pnpt1, Ppa1, Psmb9, Rab8b,
Rbl1, Retnlg, Rfc3, Rgs1, Rigi, Rilpl1, Ripk1, Ripk2, Rnd1, Rnf19b, Rnf213, Rsad2, Rtp4, S100a8, Samd9l, Samhd1, Serpina3f, Serpina3g, Setdb2, Sgcb, Slc25a22, Slfn3, Slfn4, Slfn5, Slfn8,
Slfn9, Smg7, Socs1, Socs3, Sp100, Sp110, Sp140, Sppl2a, Stat1, Stat2, Stx11, Stxbp3, Tap1, Tapbp, Tdrd7, Tent4a, Tgtp1, Tgtp2, Tifa, Tmem131, Tmem184b, Tmem67, Tnf, Tnfaip2, Tnfsf10,
Tor1aip1, Tor1aip2, Tor3a, Tpst1, Trafd1, Trex1, Trim14, Trim21, Trim25, Trim30a, Trim30c, Trim56, Txnrd1, Upp1, Usp18, Vcpip1, Wars1, Wdr43, Xaf1, Zbp1, Zbtb5, Zc3hav1, Zfp365, Znfx1, Zup1

Down-regulated or lower (250):
Scd2, Kazald1, Mycl, Ppfibp2, Rims3, Rhof, Fgd5, Xcr1, Il16, B3gnt8, Fam3a, Nfam1, Camk2g, Fut4, Rem1, Asb2, Xkrx, Hvcn1, Hlf, Sox17, Dbp, 5730409E04Rik, Hes6, Tmem35a, Nherf2,
Thap3, Cx3cr1, Chst1, Spib, Lbh, Plekhh3, Pld2, Ptk7, Adamts10, Shtn1, Smpd5, Sccpdh, Pcdh12, Ahdc1, Rnf41, Efnb1, Tgfbi, Tef, Kcnj10, Rab37, Ppfia4, Speg, 9930012K11Rik, Cbx8, Pira2-ps1,
Rgs14, Ccdc9b, Pitpnm3, Tmem273, Kcnj16, Arl11, Gucy1a1, Sfxn3, Angptl2, Thy1, St18, Clec14a, Rarg, Dusp3, 6430548M08Rik, Mapk11, Add3, Zbtb4, Rxra, Lat2, Gpr174, Hic1, Tifab, Kif21b, Klra7,
Naaa, Adamts5, Tlx1, Hes1, Btnl9, Fgd3, Fam171a1, Dab2ip, Gm2a, Pld4, Klhl14, Plekhg5, Cav2, Neurl1b, Rgs3, Zfp61, Kctd12b, Gm4956, Cmtm4, Vmac, Chst3, Marveld1, Amz1, Rab7b, Ddit4,
Tor4a, Ccr3, Mafb, Scn4a, Ceacam1, Mtss2, Cacnb1, Trmt9b, Qrfp, Heyl, Cd55, Sit1, Tbc1d10c, Arvcf, Rab3a, Adgre5, Coq8a, AI467606, Mmp11, Cd244a, Jag1, S1pr5, Lair1, Nat8l, Cd160,
Plin3, Tubg2, Havcr2, Mical1, Emp3, Slc16a5, Tfeb, Cbfa2t3, Tpbgl, Plekhg3, Arl4d, Cd79b, Cd300a, Tmem150b, Slc26a11, Tmem204, Stk10, Klrd1, Cdc42ep1, Zfp395, Zfp467, Cd7, Aktip, Tbxa2r, Eogt,
Sike1, Tmem86a, Smim14, Dusp6, 5031439G07Rik, Rtn4rl1, Ccr2, Srpk3, Fzd2, Trim7, Edaradd, Otulinl, Kcna2, Diras2, Pik3c2b, Smpd2, Atcay, Crhr1, Atosa, Itgax, Gtf2ird1, Gm2673, Homer3, Slco2b1, Ppm1m,
Rasgrp2, Sall2, Spns3, Sbk1, Irgq, Ajuba, Cxxc5, Sgsh, Spns2, Vangl2, Arhgef10l, Arhgap9, Six5, Card9, Abcg3, Mgat3, Tspan15, Izumo4, Podnl1, Ubald1, Prss30, Cd300lb, Myo1f, Rflnb, Pla2g15,
Lurap1l, Cerk, Vipr1, S1pr4, Card10, Fcer2a, Nynrin, Gpr68, Sox18, Eif2ak3, Arrb2, Sox4, Slc45a3, Cxcr3, Sh2d1b1, Pbx2, Lrat, N4bp3, Mxd4, Nr2f2, Crispld1, Bmf, Spint1, Egfl7, Idh1,
Cpm, Fgfr3, Per3, Herpud1, Ccdc125, Rapgef3, Adcy7, Slc43a2, Sv2a, Plekha6, Gfra2, C130050O18Rik, Tcim, Cd300c2, Tlr11, Slc40a1, Cd5, Galnt9, Nr1d1, Elk3, Paqr7, Krt80, Hpgd, Syt15, Thsd1
